# Fluconazole-10 mg/kg in Corn Oil-Rat-Liver-0.25d

Organism: Rattus norvegicus
Source: Enrichr library DrugMatrix
Set type: genes differentially expressed in rat or human cells and tissues after a compound
Resource: https://ntp.niehs.nih.gov/drugmatrix/

Up-regulated or higher (308):
A2m, Acadl, Acads, Acox1, Acsm2, Adh1c, Adtrp, Agt, Ahcy, Ak2, Akr1c14, Akr1d1, Alas1, Alb, Aldh3a2, Amacr, Amfr, Ang, Aox1, Ap2b1, Apoe, Araf, Arg1, As3mt, Tat,
Atp5mc2, Atp5mc3, Atp5mf, Atp5pb, Atp6v1h, Babam2, Bach1, Bola1, Bri3, Btf3, Bzw1, C17h6orf62-ps1, C1qc, C3, C4bpa, C9, Capn15, Ccdc86, Ccs, Cd302, Cdo1, Cdv3l1, Ces1c, CES5, Cfap20,
Chac1, Chrnb1, Chst10, Ciapin1, Cldn3, Clpp, Col18a1, Cox17, Cp, Cpb2, Cpn1, Cpt2, Cxcl1, Cyb5a, Cyp17a1, Cyp1a2, Cyp2c6, Cyp2e1, Dapk1, Degs1, Dgat2, Dio1, Dnajc3, Uox, Echs1,
Eci3, Eef1b2, Eef1e1, Eef1g, Ehhadh, Eif2s1, Eif2s2, Eif3g, Eif3h, Eif4a1, Enpp2, F5, Faap24, Fah, Fam98a, Fbp1, Fetub, Fgb, Fh, Fkbp5, Fmo3, Fmo5, Ftcd, Fth1, Furin,
G0s2, Gadd45a, Gamt, Gar1, Gc, Gda, Gdf15, Ghdc, Glod5, Glyatl2, Gne, Gnpnat1, Gys2, Hacl1, Hadhb, Havcr1, Hdip1, Herpud1, Hmga2, Hmgcr, Hp, Hpn, Hprt1, Hrg, Hsd17b2,
Hspa8, Hspb3, Hspb8, Hspe1, Iah1, Iars1, Ibsp, Icam1, Il6r, Ilk, Inhbe, Itih3, Ivns1abp, Jagn1, Jtb, Katnbl1, Kcna2, Kcnt1, Khk, Pnp, Klkb1, Kmt2b, Kti12, Lcat, LOC682398,
Mag, Mat1a, Mat2b, Mcrip2, Mfsd2a, Mgat3, Mgst1, Mrps5, Msrb1, Mtarc1, Mtarc2, Mtdh, Mtss1, Naxe, Ndufb5, Ndufb7, Ndufb8, Nifk, Nit2, Nlgn2, Nnt, Nop58, Npm1, Nptxr, Nr0b2,
Nr1i2, Nsa2, Nsun2, Nudt4, Nupr1, Oas1k, Orm1, Ostf1, P4hb, Pabir1, Pah, Papss1, Pbld1, Pdk2, Pecr, Peli1, Perp, Pfkfb1, Pigr, Pigu, Pitpnb, Pkp2, Plac8, Pnpla2, Polg2,
Pon1, Popdc2, Ppan, Ppcs, Ppif, Ppm1f, Ppp1r3c, Prodh2, Ptgis, Ptgr1, Pts, Pxmp4, Rack1, Rbm25l1, Reep6, Retreg1, Retsat, RGD1561181, RGD1563521, Rpl10a, Rpl18, Rpl23, Rpl29, Rpl32, Rpl6,
Rps15, Rps17, Rps19, Rps20, Rps3a, Rps6, Rps8, Rsl1d1, Sar1b, Scn4a, Sdc2, Sds, Selenbp1, Selenop, Sephs2, Serpina10, Serpina3m, Serpina3n, Serping1, Serpini2, Sert1, Slc25a10, Slc25a20, Slc25a30, Slc25a33,
Slc27a2, Slc2a2, Slc37a4, Slc38a2, Slc7a9, Slco2b1, Slpi, Smad5, Snrnp25, Sod1, Sparc, Spp2, Srm, Stap2, Stard10, Stat2, Stat3, Suclg1, Sult1a1, Sult1b1, Sult2a1, Tacr1, Tcp1, Tfrc, Thada,
Timm13, Timm17a, Timm8a1, Tmem14c, Tmem205, Tns1, Tp53i13, Tprg1l, Tpt1, Trnt1, Tsku, Ube2g2, Ube2v2, Ubqln1, Ugp2, Ugt2b15, Unc5a, Ung, Uqcrh, Urah, Uso1, Usp18, Usp2, Utp3, Vkorc1,
Vps33b, Vps51, Wbp1l, Wdr12, Xirp1, Yars1, Zeb1, Zfp354a

Down-regulated or lower (292):
UGT1A6 Hibadh Hspa5 Fabp7 Dlc1 Grhpr Prph Idi1 Calm3 Cib2 Pnrc1 Tmed9 Fabp1 HSD3B Slc7a12 Ei24 Smpd1 Mdh2 Ppa1 Crot Tsc22d1 Rad23b Mif Slc19a2 Acsl3
Tram1 Ssr2 Lhpp Glul Ldhal1 Rdh11 Psmb7 Pklr Avpr1a Psmb4 Pdia3 Cdh1 Prdx4 Enpp3 Baat Gjb1 Dhrs11 Cavin3 Tob2 Kynu Cyp7a1 Rexo2 Ssna1 Dnajc9 Man1a1
Osgin1 C5l1 Apoc1 Rai14 Rab5if Manf Ca3 Ubl3 Cela1 Insig2 Fgfr2 Thap3 Marchf6 Stmn1 Psme2 Mpc1 Adprs Psma2 Isca2 Cops9 Reln Pkdcc Phb2 Psmd3 Nfe2l2
Notch2 Lamtor2 Plbd2 Atp5f1a Rbp1 Gsta2 Pemt Id2 Cth Gck Tst Sf3b2 Clpx Dnaaf9 G6pc1 Eif5 Depp1 Map2k5 Fbxo9 Acaa2 Apoa2 Emc10 Sdhb Mgmt Mrpl16
Tln2 C13h1orf115 Tars1 Adi1 Ldha Smim14 Vmp1 Cd74 Ddx6 Echdc2 Pgrmc2 Cyp51 Dab2ip Lrp1 Rarres2 Atp5f1c Crym Apoa1 Sub1 Dhtkd1 Rpl12 Cdc50a Ccl6 Dnpep Cyp2f4
Cyp2a2 Tmem53 Rcbtb2 Cxcl12 Mxd4 Sigmar1 Cideb Maob Uqcrc2 Cyp2c11 Ephx1 SULT1C1 Stac3 Srsf5 Nsdhl Sc5d Ldhd Ethe1 Usp5 Nfib Apoa5 Timm23 Cdc42 Tagln2 Acadm
Sec11a Tubb4b Psma6 Kank1 Anapc11 Manbal Tmem176a Lamp2 Fasn Akr7a3 Ninj1 Cfi Swi5 Wbp2 Mrps23 Ppdpf Sdf4 Acsl4 Grpel1 Rnf128 Rab38 Aldh6a1 Rnf19a Gstt3 Wfdc2
Creld2 Park7 Pgam1 Acat1 Pgk1 Upb1 Acox2 Psmd2 Arhgef19 Selenof Srrm2 Anp32a Cmbl Apcs Ebpl C2 Dram2 Pyroxd2 Ankrd13c RGD1565157 Comt Pgap6 Cycs Secisbp2l Pcbp1
Rab11a Decr1 Abcb11 Serp1 Gbe1 Mrps14 Akr1a1 Arap1 Vtn Csad Yipf1 Ugdh Bsg Asic3 Scp2 Nrep Rrp7a Cyp2c22 Fzd5 Usf2 Urod Atp5mc1 Gckr Mrpl32 Fads1
Hadh Psma1 Hmgn1 Psma4 Hnrnpk Prelid1 Serpina3c Acly Slc16a1 Pmvk Shmt2 Snx3 Shfl Psmb3 Diaph1 Mgat4b Ctsf Serpind1 Txn1 Nt5e Cxxc5 Slc22a1 Gnmt Nme2 Snrnp27
Smap2 Plpp3 Ier2 Prdx1 Vegfa Nipsnap3a LOC120101643 Tsen34 Myo1b Gstm1 Laptm4b Ddc RGD1564906 Litaf Bmal1 Mvd Msmo1 Pacc1 Agpat2 Ttc13 Proc Nr1h4 Mfn2 S100a16 Rmnd5a
C4bpb Carhsp1 Txnip Zfp36l1 Abcc6 Ctsh LOC302085 Gk Micos10 Hao2 Sult1e1 Znrf1 Tspan12 Cept1 Cyp3a18 Ndufa5 Hmgcs1
